HIPK1 knockdown 96h A375
Homo sapiens, Enrichr library L1000 Kinase and GPCR Perturbations

Set type: genes differentially expressed after knockdown, knockout, mutation or overexpression of the named gene
Resource: https://clue.io/

Up-regulated or higher (300):
AAGAB, ACBD3, ACTR5, ADAM10, ADCY9, AFF3, AGPAT3, AKT2, ANKMY1, AP3B1, APCS, APEX1, ATP4A, AXIN1, B3GAT3, B9D2, BAG1, BCL2, BFAR, BMP8A, BTBD8, CA11, CAB39L, CACNA1E, CBFA2T3,
CBLIF, CBY1, CCDC106, CCDC170, CCDC59, CDADC1, CDC5L, CDCA4, CDH4, CDON, CELF1, CEP290, CEP63, CEP68, CEP83, CHD7, CHRNA1, CNNM2, COLEC12, CRISP1, CRY2, CTAGE1, CTNND2, CUEDC1, CYP2B6,
CYP3A43, DCAF16, DCAF4, DCAKD, DCP1A, DCXR, DDX42, DDX43, DDX50, DET1, DHODH, DHRS12, DNAJB2, DNAJC15, DNAJC4, DRC3, DRD4, DROSHA, DUT, EBLN2, EEF1G, EIF3A, EPM2A, ERCC2, ERLIN2,
ETV3, EXOC2, FAM124B, FAM131A, FAM149B1, FAM204A, FASTKD2, FBL, FBXL12, FCF1, FDXR, FN3K, FYCO1, FZD10, GART, GATAD1, GGT1, GIT2, GLB1L, GNPDA1, GON4L, GPATCH1, GPX5, GRIA1, GRIA4,
GRIN2A, GTF3C5, GUCY1A2, H3C6, HCG4, HCG9, HPS6, HSPA12A, HSPA4L, HUWE1, HYDIN, IFNA14, IGHD, IGHMBP2, IGLL1, IKBKB, INTS3, INTS9, IQCK, IRF4, IVD, JHY, JRKL, KBTBD11, KCNA4,
KCNJ10, KCNJ14, KCTD20, KIAA1654, KIR2DL4, KIT, KLHL12, KLHL18, KLHL28, KMO, KRT33A, KRT75, LATS1, LCOR, LHCGR, LHX3, LIMK2, LMTK2, LOC100127886, LOC157627, LPAL2, LRIG2, LRP1B, LRRK1, MAGEH1,
MAP1A, MAPK4, MCCC2, MED28, MFAP5, MGAT5, MGC2752, MGC2889, MKRN2, MLST8, MRM3, MRNIP, MRPL46, MRPS2, MST1L, MYC, MYG1, MYL4, MYO1B, MYO9B, NBR2, NCOR1, NDUFS7, NFATC3, NFKBIE,
NFYA, NKTR, NLGN1, NSUN7, NUP188, OCLM, OPN1SW, OR12D3, OR1F2P, OXLD1, P2RX7, PA2G4, PACC1, PDCD6, PDHX, PEF1, PGAP2, PGPEP1, PHKA2, PIDD1, PIGL, PLA2G10, PLSCR2, POU3F3, PPIP5K1,
PPP1R7, PPP4R4, PPWD1, PREX2, PRO2012, PROSER1, PSTPIP1, PTMA, PTPN22, RAD52, RAP1GAP, RGS12, RHOH, RPS24, RRBP1, RRH, RRP7A, RUNX1, RUVBL2, SCAPER, SCCPDH, SCMH1, SCN8A, SEC31B, SENP5,
SERPINA1, SIGLEC8, SIK1, SLC25A10, SNRNP35, SNRPA1, SNRPD2, SOHLH2, SORCS3, SPATA2L, SSTR1, ST14, STAM, STX12, STYXL1, SUGP1, SUPT5H, SUPT6H, TAF12, TAF4B, TAL1, TAP2, TAS2R16, TBC1D9B, TBKBP1,
TBL3, TCEAL4, TF, TMCO6, TMEM39B, TMEM8B, TNFRSF25, TNFRSF8, TNNI3K, TOB2, TOPORS, TPSAB1, TRAF3, TTC21B, TTC4, TTLL1, TTLL5, TTTY15, TUBGCP4, UBE3A, UBFD1, UFSP2, ULK4, USO1, UTP3,
VAV2, VEZT, VPS13D, VPS50, VPS53, WRAP53, XCR1, ZBTB38, ZDHHC17, ZEB1, ZKSCAN5, ZKSCAN8, ZNF137P, ZNF202, ZNF217, ZNF287, ZNF3, ZNF480, ZNF493, ZNF589, ZNF667, ZNF696, ZNF79, ZNF839, ZSWIM1

Down-regulated or lower (300):
ABCG4, ACAT2, ACRV1, ACSL4, ADCYAP1R1, ADGRE2, AHR, AKAP6, ALDH1A1, ANK1, ANK2, ANXA2, APOBEC1, APPBP2, APTX, ARAP1, ARHGEF38, ARID4B, ARL8B, ART4, ASPM, ASTN1, ATG2A, ATXN7L1, AVP,
B3GAT1, BAZ2A, BICD2, BLK, BLTP3B, BTD, BTN1A1, BTN2A3P, C1QB, C8ORF60, CALCB, CAMTA2, CARD10, CARHSP1, CCND3, CCT5, CDC42EP4, CDK13, CDK2AP1, CEBPB, CEMIP, CENPB, CFAP70, CHMP1A, CIITA,
CLEC11A, CMPK1, COG2, COL14A1, COX10, COX8A, CRBN, CRHR2, CRIPT, CRISPLD2, CRTAP, CRYGC, CTDSPL, CTSL, CUL3, CUL5, CUZD1, CYCS, CYLC1, CYP3A4, DAAM1, DAZAP2, DCAF15, DENND3, DGCR5,
DIS3, DISC1, DKFZP434A062, DLK1, DNM1, DNM2, DPH2, DPH5, DSG2, DSTYK, DYNC1LI1, E2F1, EEF1A1, ELOVL1, EMC9, EPB41L5, ESPL1, ESRRA, EXOG, FAM168A, FAM66D, FFAR2, FGF17, FKBP15, FLT3LG,
FOLR2, FOXI1, FOXL1, FOXN2, FRMPD1, GDF11, GIPC1, GLMN, GLP2R, GMEB1, GMIP, GNA11, GOLGA2P5, GPR153, GRK6, H1-1, H2AP, HDAC4, HEATR3, HERC3, HHIPL2, HLA-E, HMGB1, HMGCS1, HOXA7,
HSD3B1, HTR7P1, IL11, IL36A, IPO7, IQSEC3, ITGB5, JAK2, JMJD6, KCNC2, KCNJ9, KCNQ3, KEAP1, KIF17, KIF22, KIR2DL1, KIR3DL3, KLF12, KLHL7, KLK13, KLRK1, KMT2D, KPTN, KRT37, KSR1,
KYAT3, LEF1, LENEP, LFNG, LIMS1, LMX1B, LOC100128640, LOC100129648, LOC646934, LRP10, LYN, LYSET, LZTS1, MACROH2A2, MAP2K4, MAPKAPK5-AS1, MBD2, MED4, MGAT4C, MGST2, MINDY1, MINDY2, MOB1A, MR1, MRC2,
MRM1, MRPL49, MTHFR, MTNR1B, MTUS1, MVK, MYOD1, NCAPD3, NECTIN1, NKIRAS2, NKX6-1, NPEPPS, NRXN3, OGG1, OR10C1, OR12D2, OSBPL10, P2RX5, PADI3, PARD3, PAX1, PAX7, PDE4D, PEX3, PFKFB4,
PGRMC1, PHB2, PIGC, PIK3CA, PIK3R3, PIN1P1, PITPNA, PKD1P1, PKD2L1, PLEKHA8P1, PLXNB3, PNLIP, PNPLA2, POLR2K, PPARG, PPIA, PPP1R12A, PPP5C, PRRX1, PRY, PTPRN, RALGDS, RASSF8, REEP5, RHOQ,
RIMS3, RNF111, RNF39, RNH1, ROM1, RPL13A, RPL23A, RPL37, RPL41, RPL7A, RPN1, RPS13, RPS18, RPS2, RUNX2, RUSC1, S100A13, S100A6, SBNO2, SCNN1G, SCUBE3, SDHB, SDK2, SH3TC2, SLC11A1,
SLC12A3, SLC13A4, SLC25A14, SLC26A1, SLC35B1, SLC35F6, SLC6A2, SMG7, SNRPD3, SOX9, SREBF2, SRPRA, SSH3, SSUH2, STK24, STUB1, TAAR3P, TAF10, TBC1D5, TCIRG1, TECPR2, TEDAR, THAP3, THRA, TIMCC,
TIMM10B, TINAGL1, TM9SF2, TM9SF3, TMED9, TMEM214, TMEM50A, TNFRSF11B, TNR, TOP3A, TPI1, TTLL3, TUBA8, TUT7, TWF2, USP24, VAMP4, VAMP7, VGLL4, ZNF208, ZNF324B, ZNF646, ZNRF4, ZSWIM8, ZZEF1
